# Cloxacillin (sodium)_NCI-H2122

Organism: Homo sapiens
Source: Harmonizome dataset Tahoe Therapeutics Tahoe 100M Perturbation Atlas
Set type: drug perturbation
Association: gene-drug perturbation associations by differential expression of gene following drug perturbation
Measurement: gene expression by RNA-seq

Cloxacillin (sodium) perturbation in NCI-H2122 cell line (Tahoe Therapeutics)

Increased expression (100):
IGF2, CXCL8, ELL2, PLOD2, FNDC3B, PPP1R15A, DST, ATP2B1, MED13L, NFAT5, KYNU, PTPN12, HNRNPC, STC1, ABL2, FLNB, AKAP12, KTN1, SLMAP, TRA2A, ATXN1, TRIO, AHR, NAMPT, WAC,
COPA, RND3, SOD2, GBE1, MAP1B, SBF2, PDE10A, LOX, SERPINE1, PGK1, COL6A3, ITGA6, MYH9, C3, ANXA5, EHBP1, TXNIP, RTN4, AKT3, DTNA, ABCA5, VEGFA, RORA, NAV2, GLS2,
LCOR, PRKCSH, PM20D1, NRG1, DDX60, HUWE1, CCNL1, ENO1, BRD4, ELOF1, DHX15, PPFIBP1, PTPRM, ANLN, OGA, BASP1, TNIP1, SLC2A3, TMEM263, RAD51B, SDK1, CTNND1, UGCG, SESTD1, BRIP1,
METTL15, PHF3, CANX, PDGFC, UBE2G1, ZC3HAV1, AUTS2, ITPKC, SLC5A3, JMJD1C, NPM1, WDFY3, ASPH, PCBP3, ETS1, ENKUR, P4HB, PSME4, SGIP1, VMP1, USP9X, DDX5, RASSF8, PRSS23, BHLHE40

Decreased expression (100):
- LMO7 (LIM domain 7)
- HSP90AA1 (heat shock protein 90 alpha family class A member 1)
- BACE2 (beta-secretase 2)
- GRB10 (growth factor receptor bound protein 10)
- ITGA2 (integrin subunit alpha 2)
- SLC7A2 (solute carrier family 7 member 2)
- ATOSA (atos homolog A)
- CMIP (c-Maf inducing protein)
- MMAB (metabolism of cobalamin associated B)
- SVIL (supervillin)
- SEMA3C (semaphorin 3C)
- HSP90B1 (heat shock protein 90 beta family member 1)
- ANXA2 (annexin A2)
- PDE4D (phosphodiesterase 4D)
- PITPNC1 (phosphatidylinositol transfer protein cytoplasmic 1)
- CEACAM5 (CEA cell adhesion molecule 5)
- ATP2C2 (ATPase secretory pathway Ca2+ transporting 2)
- RAB11FIP1 (RAB11 family interacting protein 1)
- MGAT5 (alpha-1,6-mannosylglycoprotein 6-beta-N-acetylglucosaminyltransferase)
- SAMD4A (sterile alpha motif domain containing 4A)
- FTH1 (ferritin heavy chain 1)
- ERBIN (erbb2 interacting protein)
- MUC16 (mucin 16, cell surface associated)
- LGALS3 (galectin 3)
- GPRC5A (G protein-coupled receptor class C group 5 member A)
- PLAUR (plasminogen activator, urokinase receptor)
- TPT1 (tumor protein, translationally-controlled 1)
- STEAP4 (STEAP4 metalloreductase)
- CATSPERB (catsper channel auxiliary subunit beta)
- CEMIP (cell migration inducing hyaluronidase 1)
- ERO1A (endoplasmic reticulum oxidoreductase 1 alpha)
- ABHD17C (abhydrolase domain containing 17C, depalmitoylase)
- PATJ (PATJ crumbs cell polarity complex component)
- INPP4B (inositol polyphosphate-4-phosphatase type II B)
- IGFBP3 (insulin like growth factor binding protein 3)
- TXNRD1 (thioredoxin reductase 1)
- BTG1 (BTG anti-proliferation factor 1)
- SLC38A1 (solute carrier family 38 member 1)
- KLF5 (KLF transcription factor 5)
- AGAP1 (ArfGAP with GTPase domain, ankyrin repeat and PH domain 1)
- DSCAM (DS cell adhesion molecule)
- LIMCH1 (LIM and calponin homology domains 1)
- FAM13A (family with sequence similarity 13 member A)
- WDR26 (WD repeat domain 26)
- PARD6B (par-6 family cell polarity regulator beta)
- GPCPD1 (glycerophosphocholine phosphodiesterase 1)
- FOXO1 (forkhead box O1)
- RALA (RAS like proto-oncogene A)
- TC2N (tandem C2 domains, nuclear)
- CEACAM6 (CEA cell adhesion molecule 6)
- USP3 (ubiquitin specific peptidase 3)
- MYO6 (myosin VI)
- EXT1 (exostosin glycosyltransferase 1)
- SMOC1 (SPARC related modular calcium binding 1)
- OXR1 (oxidation resistance 1)
- ZMYND8 (zinc finger MYND-type containing 8)
- SLC24A3 (solute carrier family 24 member 3)
- SGMS2 (sphingomyelin synthase 2)
- DENND1A (DENN domain containing 1A)
- MYO1E (myosin IE)
- ATP11A (ATPase phospholipid transporting 11A)
- RESF1 (retroelement silencing factor 1)
- CAPN2 (calpain 2)
- KRT17 (keratin 17)
- TOP1 (DNA topoisomerase I)
- TJP2 (tight junction protein 2)
- OSBPL10 (oxysterol binding protein like 10)
- AFDN (afadin, adherens junction formation factor)
- CSGALNACT1 (chondroitin sulfate N-acetylgalactosaminyltransferase 1)
- NEBL (nebulette)
- GRB7 (growth factor receptor bound protein 7)
- UBE2R2 (ubiquitin conjugating enzyme E2 R2)
- SREBF2 (sterol regulatory element binding transcription factor 2)
- TMPRSS4 (transmembrane serine protease 4)
- TAX1BP1 (Tax1 binding protein 1)
- TMCC3 (transmembrane and coiled-coil domain family 3)
- PLAU (plasminogen activator, urokinase)
- ZNF644 (zinc finger protein 644)
- PELI1 (pellino E3 ubiquitin protein ligase 1)
- RPL37A (ribosomal protein L37a)
- SNX14 (sorting nexin 14)
- ERBB3 (erb-b2 receptor tyrosine kinase 3)
- SMCHD1 (structural maintenance of chromosomes flexible hinge domain containing 1)
- MCTP2 (multiple C2 and transmembrane domain containing 2)
- RBM47 (RNA binding motif protein 47)
- SDCBP2 (syndecan binding protein 2)
- RIOK3 (RIO kinase 3)
- MKLN1 (muskelin 1)
- SQSTM1 (sequestosome 1)
- MEF2A (myocyte enhancer factor 2A)
- KIF13B (kinesin family member 13B)
- NUMB (NUMB endocytic adaptor protein)
- BMAL2 (basic helix-loop-helix ARNT like 2)
- PALLD (palladin, cytoskeletal associated protein)
- ABCG1 (ATP binding cassette subfamily G member 1)
- ANTXR2 (ANTXR cell adhesion molecule 2)
- PTMA (prothymosin alpha)
- TAOK3 (TAO kinase 3)
- NECTIN2 (nectin cell adhesion molecule 2)
- POTEF (POTE ankyrin domain family member F)
